Gene list: CPC006 VCAP 6H-r406-10.0
Species: Homo sapiens
Database: Enrichr library LINCS L1000 Chem Pert
Set type: genes differentially expressed after treatment with a drug or compound
Resource: https://clue.io/

Up-regulated or higher (14):
AURKA, BOK, C1QL1, EDEM2, ENSA, EPS8L1, ESR1, FAM120A, GNAI3, PLCB3, SLC35F6, STUM, ZXDB, ZXDC

Down-regulated or lower (46):
ABCA5, ACSBG1, AFF1, AKR1C1, AKTIP, AREG, BAZ1B, BSPRY, CALU, CANX, CD52, CDK10, CHMP3, CLCA2, CORO1A, CPSF4, DPF2, DPYSL4, DTX2, ENDOU, ETF1, FTSJ1, GABRQ, GAPDH, HNRNPH2,
IDH1, IDH2, IFNA14, IL1R1, INTS9, IPO7, ITPR1, KCNA2, KIAA0509, LDAH, MVB12B, NCR1, NPEPL1, PKLR, REEP4, RPA1, RRAGA, RREB1, SPEN, TACC2, YME1L1
